# CtIP_DEPLETION_GDS2189_122_human_MCF10A mammary epithelial cells (MECs)

Organism: Homo sapiens
Source: Harmonizome dataset GEO Signatures of Differentially Expressed Genes for Gene Perturbations
Set type: gene perturbation
Association: gene-gene associations by differential expression of gene A following perturbation of gene B
Measurement: gene expression by microarray

Increased expression (284):
TNPO2, GH2, LOC100128281, TTTY12, LOC101929681, GLMN, IARS1, CYCS, LRPPRC, LOC645188, LOC284926, KLHDC9, IZUMO1, LOC283038, TNFRSF17, CHODL, UTP14A, GATA6, ANP32A, HTR3B, PRRG2, TMED9, COX8C, RPUSD2, MYH7,
GAL3ST3, ERC1, PRRC2C, LINC00092, LOC101927657, RNF150, LCTL, NNT, PP14571, CLEC3B, NNMT, LINC00622, LOC729307, LOC400464, YWHAQ, PCDHA6, GM2A, DBR1, SIRPD, IGHV7-81, KLK1, FGF13-AS1, EDNRA, FAM230C, RPL7AP9,
MIOX, SAP30BP, KRTAP4-11, LIN28A, ROBO1, BEST2, CIRSR, TFDP2, OR2W3, CDH2, ANKRD34C, RAD17, NCAN, LOC101929657, MTMR10, NCR1, ARL10, AP1S3, PIK3CG, TDRD9, SSTR4, LOC101928988, MCOLN2, MYOM1, COPG2IT1,
CTSS, GOLT1B, GPR84, ATF4, PDE6H, LOC400958, TOMM20, MCHR2, AGTRAP, LY96, FBXO27, TENT5D, LINC00308, ATXN3L, LIMD1-AS1, EXOC3L4, RGS7BP, LAIR2, LOC101928797, ST6GALNAC3, DIRC1, PSG7, ROR1-AS1, CFI, MGAT1,
SBF2-AS1, ORM1, H4C13, RTL3, IRF2, BARX1, PRICKLE3, DAG1, LOC286177, USP3-AS1, LOC101929464, NANOG, RAPH1, RALYL, ANKRD13C, LOC283856, SZRD1, PLA2G4C, LOC101928443, CDKN3, ATP13A1, CCNL2, TRIM45, LOC101927478, PPIC,
DCAF12L1, LOC102659288, GUSBP11, CYP7B1, SEC23IP, SNAI1, DFFB, MTMR9, NKX6-2, SAMTOR, HAPLN3, SLC16A1, PLEKHG4B, LOC100128993, TP53I3, CCDC150, PIF1, ZNF876P, SLC35E2A, SYCE2, LIFR-AS1, GRID2, ATP10D, SORBS2, ADGRL1,
THUMPD3, EFS, LOC100286895, ZCCHC13, AACSP1, LOC101928580, APOBEC1, NCOR2, LOC115110, ABCD2, TBCK, SERPIND1, KCNK2, CCDC54, RNF208, RBM23, SPACA3, LOC284294, C3orf22, PAIP1, S100A1, WWP1, ZNRD2-DT, CPA3, LOC100996345,
LOC101927876, GRPR, PIPOX, THAP4, PPA1, FAM24B, TTR, KLRC4, ADGRG4, SOWAHA, SRP54, LRRC37A2, ZP1, XPNPEP2, CNTN4, FLJ16779, KLHL31, UBE4A, NLRP13, SLC2A1-DT, FLJ30679, MED11, LOC101928043, ZDHHC19, RPGRIP1,
CAHM, ATP11A-AS1, FRY-AS1, KCNG4, CDC25C, LOC101927129, HNRNPUL2, LINC00494, LOC100506235, TAAR3P, ARL11, SPG7, BRSK1, FYCO1, ORC4, SURF4, KCNA5, GNG10, SH3BP1, LOC101927379, HDGFL3, TAAR9, PPP1R26, INO80C, RIN1,
GDF10, MAB21L3, SPNS3, ZNRF3, PLEKHH1, GBP5, LOC100507336, LOC729324, FAM53B-AS1, CNRIP1, CYLC2, MUC7, ELL2, SUSD3, PRPH2, PCNA, PPP4R3C, ZNF385C, GPR101, NKAP, PTBP1, ODAM, SNX13, LOC643623, CPB2,
ZIM3, LINC01354, MEGF9, HNF4A-AS1, IPPK, DDI1, CARD18, DPH5, LINC00540, ENOPH1, FFAR2, IZUMO2, LOC441666, LOC441167, EGFLAM-AS4, SUCNR1, TBC1D27P, PCDHA5, LOC101927027, ZNF461, OPRM1, SLC22A5, LOC388210, ZCCHC18, FNBP1L,
ARMC5, GRK6, TIGD3, POLE3, DPF2, OPN1SW, GPC2, PREB, SLC39A10

Decreased expression (199):
SPTLC1, AKR1C6P, POF1B, EFHB, LOC101927196, LOC440173, LOC101929210, LOC100131496, OR1F2P, FRMD4A, ZNF530, FADS3, EIF3C, MAP2K2, RBM28, APOA2, BHLHE41, IFNA5, MGC24103, TMEM108-AS1, EVC, POLE4, AHI1-DT, ADGRD2, RNASE3,
DNAJC15, LOC101927468, LOC100132735, LOC147004, SH3RF3-AS1, LINC00477, VWA8, GGH, LOC100294362, KIF19, LOC102723927, GADD45B, ZDHHC7, RAD9B, IRX3, ANO8, LOC221272, CDC50B, MAP3K9, LOC375196, NPY6RP, JRK, NRF1, FAM20B, TEX14,
NT5DC2, RIC8B, GNGT1, RTP3, NOTCH2, KLHL20, IL12B, HMGA2, BOK, RXFP3, SPATA12, DDHD2, PRR34-AS1, MAGEA11, LCN1, CWC22, NPHS2, KRTAP2-3, RTTN, HDAC3, DGKD, PARD3B, SOX15, LOC153682, CCDC146,
LFNG, IDNK, HIRA, SDHAP1, HOXA-AS3, INSYN2A, ZBTB49, PANX3, NUDCD1, LYPLAL1, GSPT1, LINC00970, LINC01097, EPB41L4A-AS2, SPTBN1, F8, MFAP5, SEC14L3, LOC101928767, ZNF543, SPMIP10, TPM4, MAGEL2, AGAP11, A1BG,
ATG2B, NOL12, ALDH1B1, PRKCQ-AS1, XAGE2, PEX10, DACT3-AS1, RSPH4A, RGMB-AS1, LINC02603, MDH2, COX14, CDK10, TAS2R4, ZNF596, UNC45B, SNX22, SPAG1, LRRC32, LOC100288590, SNHG7, STIM1, SCG3, USF1, MAP3K1,
CRYBA1, FAM222A, LOC149684, CDS2, PFKM, FREM3, RIPPLY2, ARHGEF26-AS1, FAM9C, TIMM44, LOC101926975, PGAP3, HTRA4, CD55, MYH10, SNW1, PLOD1, PP12708, LINC00485, TAMALIN-AS1, LINC00887, PHYH, SLC13A5, SC5D, RLIM,
RPP40, CDH16, USP39, KDM3B, PCDHB5, LINC00328, PDZD8, LILRA1, MYH1, GNAZ, FAM47A, FAM117A, TMEM71, SMAD4, SLC17A8, OR51E1, LMTK1, LOC642980, PAFAH1B1, SPHK1, NHERF1, CAMKK2, HELZ2, GZMB, UGT2B4,
SSRP1, HSPB1, LINC01241, YTHDF3-DT, DNAI3, LRRTM2, LOC101928135, LOC100506083, G6PC3, PCDH8, SDR9C7, PACRG-AS1, NFXL1, MYOT, LOC100287166, PCED1B, LINC00905, GRIN3A, CCDC144A, CDPF1, LOC728819, GSG1L, LINC01467, RAB12

Study: GDS2189
Link: http://www.ncbi.nlm.nih.gov/geo/query/acc.cgi?acc=GDS2189
